# monastrol-681

Organism: Homo sapiens
Source: Harmonizome dataset CMAP Signatures of Differentially Expressed Genes for Small Molecules
Set type: small molecule perturbation
Association: gene-small molecule associations by differential expression of gene following small molecule perturbation
Measurement: gene expression by microarray

Increased expression (100):
- DDX52 (DExD-box helicase 52)
- CRYAB (crystallin alpha B)
- SPRING1 (SREBF pathway regulator in golgi 1)
- RBCK1 (RANBP2-type and C3HC4-type zinc finger containing 1)
- IFRD1 (interferon related developmental regulator 1)
- KCNN4 (potassium calcium-activated channel subfamily N member 4)
- DCP1A (decapping mRNA 1A)
- TRIO (trio Rho guanine nucleotide exchange factor)
- UST (uronyl 2-sulfotransferase)
- MYO1A (myosin IA)
- SLC35F2 (solute carrier family 35 member F2)
- ZNF771 (zinc finger protein 771)
- VPS4B (vacuolar protein sorting 4 homolog B)
- CYP4A11 (cytochrome P450 family 4 subfamily A member 11)
- TPCN1 (two pore segment channel 1)
- PON2 (paraoxonase 2)
- CD3E (CD3 epsilon subunit of T-cell receptor complex)
- RPS2 (ribosomal protein S2)
- GRK5 (G protein-coupled receptor kinase 5)
- SRR (serine racemase)
- NKIRAS2 (NFKB inhibitor interacting Ras like 2)
- KREMEN2 (kringle containing transmembrane protein 2)
- PRKAR1B (protein kinase cAMP-dependent type I regulatory subunit beta)
- S100P (S100 calcium binding protein P)
- NFATC2IP (nuclear factor of activated T cells 2 interacting protein)
- HERPUD1 (homocysteine inducible ER protein with ubiquitin like domain 1)
- SLC30A1 (solute carrier family 30 member 1)
- INO80B (INO80 complex subunit B)
- RFNG (RFNG O-fucosylpeptide 3-beta-N-acetylglucosaminyltransferase)
- UBE2NL (ubiquitin conjugating enzyme E2 N like (gene/pseudogene))
- PLCG1 (phospholipase C gamma 1)
- SH3PXD2A (SH3 and PX domains 2A)
- VRK3 (VRK serine/threonine kinase 3)
- ZBTB40 (zinc finger and BTB domain containing 40)
- VWA5A (von Willebrand factor A domain containing 5A)
- FGD1 (FYVE, RhoGEF and PH domain containing 1)
- ZNF236 (zinc finger protein 236)
- PRIM2 (DNA primase subunit 2)
- RAP1GDS1 (Rap1 GTPase-GDP dissociation stimulator 1)
- BECN1 (beclin 1)
- SIL1 (SIL1 nucleotide exchange factor)
- UPF3B (UPF3B regulator of nonsense mediated mRNA decay)
- LIG3 (DNA ligase 3)
- OSGEP (O-sialoglycoprotein endopeptidase)
- FOSL1 (FOS like 1, AP-1 transcription factor subunit)
- RNF24 (ring finger protein 24)
- CDK17 (cyclin dependent kinase 17)
- SYDE1 (synapse defective Rho GTPase activating protein 1)
- SLC7A11 (solute carrier family 7 member 11)
- DGCR2 (DiGeorge syndrome critical region gene 2)
- NADK (NAD kinase)
- SBNO1 (strawberry notch homolog 1)
- TRIM3 (tripartite motif containing 3)
- GBA1LP (glucosylceramidase beta 1 like, pseudogene)
- CLIC4 (CLIC family member 4)
- ACOT9 (acyl-CoA thioesterase 9)
- APH1B (aph-1B gamma-secretase subunit)
- TBXA2R (thromboxane A2 receptor)
- HSPA6 (heat shock protein family A (Hsp70) member 6)
- SLC67A1 (solute carrier family 67 member 1)
- CYP2A6 (cytochrome P450 family 2 subfamily A member 6)
- PTK2B (protein tyrosine kinase 2 beta)
- CDC42EP2 (CDC42 effector protein 2)
- ARFRP1 (ARF related protein 1)
- MYL10 (myosin light chain 10)
- EPS8L1 (EPS8 signaling adaptor L1)
- PDCD4 (programmed cell death 4)
- DXO (decapping exoribonuclease)
- MOB3B (MOB kinase activator 3B)
- FAM153A (family with sequence similarity 153 member A)
- HLA-G (major histocompatibility complex, class I, G)
- DUSP13B (dual specificity phosphatase 13B)
- SETD2 (SET domain containing 2, histone lysine methyltransferase)
- NXPH3 (neurexophilin 3)
- AMDHD2 (amidohydrolase domain containing 2)
- PDE6D (phosphodiesterase 6D)
- AKT3 (AKT serine/threonine kinase 3)
- SUCLG2 (succinate-CoA ligase GDP-forming subunit beta)
- PCDH12 (protocadherin 12)
- BAP1 (BRCA1 associated deubiquitinase 1)
- IRF6 (interferon regulatory factor 6)
- ERCC6L (ERCC excision repair 6 like DNA helicase)
- SLC2A10 (solute carrier family 2 member 10)
- CTNNBIP1 (catenin beta interacting protein 1)
- NCAPH (non-SMC condensin I complex subunit H)
- CRNKL1 (crooked neck pre-mRNA splicing factor 1)
- DNAJB12 (DnaJ heat shock protein family (Hsp40) member B12)
- NOC4L (nucleolar complex associated 4 homolog)
- TRAC (T cell receptor alpha constant)
- INSIG1 (insulin induced gene 1)
- SLC19A1 (solute carrier family 19 member 1)
- CIDEC (cell death inducing DFFA like effector c)
- DDIT4 (DNA damage inducible transcript 4)
- C1orf115 (chromosome 1 open reading frame 115)
- STX7 (syntaxin 7)
- FGFR1 (fibroblast growth factor receptor 1)
- PRELP (proline and arginine rich end leucine rich repeat protein)
- CTTN (cortactin)
- ANAPC10 (anaphase promoting complex subunit 10)
- ACTA2 (actin alpha 2, smooth muscle)

Decreased expression (99):
- AVPR1B (arginine vasopressin receptor 1B)
- EVL (Enah/Vasp-like)
- ATG7 (autophagy related 7)
- PNRC1 (proline rich nuclear receptor coactivator 1)
- SMAD7 (SMAD family member 7)
- BTBD2 (BTB domain containing 2)
- SLC22A14 (solute carrier family 22 member 14)
- PAK1IP1 (PAK1 interacting protein 1)
- RNF220 (ring finger protein 220)
- ECHDC1 (ethylmalonyl-CoA decarboxylase 1)
- GNG3 (G protein subunit gamma 3)
- CCP110 (centriolar coiled-coil protein 110)
- VPS33A (VPS33A core subunit of CORVET and HOPS complexes)
- STK16 (serine/threonine kinase 16)
- PODXL (podocalyxin like)
- ZNF611 (zinc finger protein 611)
- CPTP (ceramide-1-phosphate transfer protein)
- UBQLN4 (ubiquilin 4)
- FOLR2 (folate receptor beta)
- GTF2H3 (general transcription factor IIH subunit 3)
- ZNF74 (zinc finger protein 74)
- ZBED1 (zinc finger BED-type containing 1)
- TENT5A (terminal nucleotidyltransferase 5A)
- ZNF587 (zinc finger protein 587)
- HECTD3 (HECT domain E3 ubiquitin protein ligase 3)
- NOTCH1 (notch receptor 1)
- CASC3 (CASC3 exon junction complex subunit)
- WDR46 (WD repeat domain 46)
- ZNF185 (zinc finger protein 185 with LIM domain)
- RNH1 (ribonuclease/angiogenin inhibitor 1)
- LYRM2 (LYR motif containing 2)
- DENND1B (DENN domain containing 1B)
- BMAL2 (basic helix-loop-helix ARNT like 2)
- RBM47 (RNA binding motif protein 47)
- C6orf47 (chromosome 6 open reading frame 47)
- SYT2 (synaptotagmin 2)
- MAD1L1 (mitotic arrest deficient 1 like 1)
- ACKR3 (atypical chemokine receptor 3)
- GPATCH3 (G-patch domain containing 3)
- BCCIP (BRCA2 and CDKN1A interacting protein)
- DIP2A (DIP2 acetate--CoA ligase A)
- ZNF574 (zinc finger protein 574)
- GTF2F2 (general transcription factor IIF subunit 2)
- EPM2AIP1 (EPM2A interacting protein 1)
- PLD2 (phospholipase D2)
- CDC42BPB (CDC42 binding protein kinase beta)
- MON1B (MON1 vesicular trafficking associated B)
- PRAF2 (PRA1 domain family member 2)
- FOXD1 (forkhead box D1)
- VIM (vimentin)
- CRTAC1 (cartilage acidic protein 1)
- CA2 (carbonic anhydrase 2)
- KLHL25 (kelch like family member 25)
- RASGRP1 (RAS guanyl releasing protein 1)
- ZBTB22 (zinc finger and BTB domain containing 22)
- HOOK2 (hook microtubule tethering protein 2)
- FAM193A (family with sequence similarity 193 member A)
- NUP62 (nucleoporin 62)
- EGLN1 (egl-9 family hypoxia inducible factor 1)
- PIK3C2B (phosphatidylinositol-4-phosphate 3-kinase catalytic subunit type 2 beta)
- VPS35L (VPS35 endosomal protein sorting factor like)
- EDAR (ectodysplasin A receptor)
- ZNF652 (zinc finger protein 652)
- TSC22D4 (TSC22 domain family member 4)
- TNRC6B (trinucleotide repeat containing adaptor 6B)
- PELP1 (proline, glutamate and leucine rich protein 1)
- ZNF710 (zinc finger protein 710)
- CMTR1 (cap methyltransferase 1)
- SEMA4A (semaphorin 4A)
- MYBL1 (MYB proto-oncogene like 1)
- ITGA10 (integrin subunit alpha 10)
- ZNF408 (zinc finger protein 408)
- SSR3 (signal sequence receptor subunit 3)
- ARHGEF5 (Rho guanine nucleotide exchange factor 5)
- IRS1 (insulin receptor substrate 1)
- ABL2 (ABL proto-oncogene 2, non-receptor tyrosine kinase)
- KIF3B (kinesin family member 3B)
- RNF38 (ring finger protein 38)
- SREBF1 (sterol regulatory element binding transcription factor 1)
- RBBP5 (RB binding protein 5, histone lysine methyltransferase complex subunit)
- ALKBH4 (alkB homolog 4, lysine demethylase)
- ZNF669 (zinc finger protein 669)
- TUBA3C (tubulin alpha 3c)
- ETV7 (ETS variant transcription factor 7)
- CLPP (caseinolytic mitochondrial matrix peptidase proteolytic subunit)
- SLC19A2 (solute carrier family 19 member 2)
- RNF141 (ring finger protein 141)
- FABP5 (fatty acid binding protein 5)
- UGDH (UDP-glucose 6-dehydrogenase)
- ARRB2 (arrestin beta 2)
- GNB3 (G protein subunit beta 3)
- SLN (sarcolipin)
- EGLN2 (egl-9 family hypoxia inducible factor 2)
- PFAS (phosphoribosylformylglycinamidine synthase)
- IL17RA (interleukin 17 receptor A)
- RPAP1 (RNA polymerase II associated protein 1)
- LTBP3 (latent transforming growth factor beta binding protein 3)
- DGCR11 (DiGeorge syndrome critical region gene 11)
- SLC10A3 (solute carrier family 10 member 3)
